Organism: Homo sapiens
Source: Harmonizome dataset LINCS L1000 CMAP CRISPR Knockout Consensus Signatures
Set type: gene perturbation
Association: gene-gene associations by differential expression of gene A following perturbation of gene B
Measurement: gene expression by L1000 assay

Increased expression (249):
KRT14, KRT17, SIK1, KRT7, CXCL9, CXCL13, MAP7, TACSTD2, CSTA, KRT6A, CXCL10, TMEM45A, PERP, SGK1, SERPINB2, SPRR1B, HSPA1A, S100A2, HSPB1, GPNMB, AIM2, SLPI, HOPX, CRYAB, CLTB,
KRT5, DKK1, KRT6B, AQP3, SLC6A14, ELF5, S100A8, SLC31A2, C1QA, MIR22HG, KRT23, RFX5, IL1RN, SPRR2B, DSP, IL32, TRIM29, IKBKE, ATP6V1D, AMIGO2, INPP4B, DUSP5, KYNU, NEAT1, CITED2,
NUPR1, CD55, RFTN1, SERPINB5, RNF167, WIPI1, CCL5, HSPA6, HSPB8, KRT16, MTCL1, GPR87, DST, CCL19, KRT18, BTG2, CLCA2, C1QB, CAPN3, CDKN1A, ZYX, CD163, MITF, TP63, LAMC2,
PDZK1IP1, BEX3, PLS3, SERPINB7, FOSB, CEL, SMPDL3A, TNFAIP3, PLXNC1, MAGEA3, ADGRG6, LYPD3, CALML3, MBD2, GZMK, MICAL2, SPRR1A, CREB3L2, GNAS, CXCL11, TUFT1, CCNA2, UQCRH, DRAM1, FNDC3B,
KMO, SFTPA2, PTK2, ATF3, SPHK1, CADM1, IFI27, RELB, S100A7, LSM5, LYST, TIPARP, KRT15, DNAJB2, PKP1, THBD, TNFRSF10B, ABHD4, DSG3, SPRR3, COPS7A, GADD45A, ENTPD3, MMP7, ADARB1,
CUX1, CGA, ADAM28, CXCL8, PEG10, APOD, PHACTR2, IL18, PPL, GBP2, ALDH8A1, MYC, UPK1B, LY96, RNPS1, NUAK1, RAB11FIP1, CYB5R1, MAN2A1, KCNJ15, PXDC1, NFKBIA, PODXL, MBL2, BASP1,
QPCT, TIMM22, MYO6, NKG7, MAFB, BAMBI, GALNT3, CD59, WARS1, MFSD1, GALNT14, JUNB, GADD45B, GOLGB1, TPM4, KRT81, SLC19A2, HACD1, CALML5, RIN2, SFTPD, PDIA5, S100A14, ZNF185, NR4A1,
SDC4, HOMER3, LCP1, PPP1R15A, SLC27A2, IDO1, FABP4, DSC2, HAL, GPR137B, PIP, TPP1, NOX4, ACOT9, MT1X, CD4, TNFSF10, P4HA2, LPP, STXBP2, FCER1G, RHCG, ACSL1, KRT1, ZNF750,
BCL2A1, ATP6V0E1, NPEPL1, HMOX1, SLC39A6, NOTCH2NLA, SFTPB, PLAUR, TAP1, TMED3, DUSP4, EFHD1, ABCG1, CSRP1, L1CAM, CCL18, H2BC5, ICAM1, FHL2, TGM2, ZNF512B, MARCO, HLA-DMB, HPS5, IVL,
DUSP14, CMAHP, SLC38A1, COXFA4L2, XIC, ITSN2, MFGE8, CD27, FXYD3, IPO7, KDM5B, ITGA3, PFKP, PSME4, TCN1, ATOX1, ERMP1, GCH1, SCEL, WASL, TNFSF13, CHGB, BBOX1, MCM2

Decreased expression (249):
UCHL1, SLC4A4, BMP4, SSBP2, OLFM4, MDK, REG3A, TMSB15A, NTS, COLEC12, LGR5, ADD3, HEPH, LEPR, ARID4A, CHI3L1, ANPEP, CD320, ZNF423, SPON1, TSPAN8, CDC20, CYP1B1, FABP1, SYBU,
PDGFRA, RPS4Y1, EFNB2, TMEM47, NUDT11, FOXF1, AKR1C3, EIF5A, DCK, LRIG1, SERINC5, ISYNA1, CFI, SPA17, REG1A, ATP1A2, PLPP3, AUTS2, ASRGL1, NEK2, DLGAP5, C14orf132, PIMREG, NID2, IGFBP5,
FAM171A1, TMEM38B, GJA1, ENPP4, LEF1, CHAC1, AOC1, COL1A2, PTN, GPA33, DEFA5, IGFBP2, LGALS4, MMD, EPHB2, SI, CDH17, NELL2, TWIST1, NPTX2, STEAP1, FIS1, EIF1AY, TRMT5, NES,
DHRS3, NAP1L3, HMGB1, KIF20A, PRKAR2B, MECOM, KCNJ2, CDKN2C, MPPED2, TSPAN7, LDB2, SPC25, NMU, ID4, IQGAP2, LPAR1, FCGBP, SMAD6, DNTT, KRT20, TIMP4, PDZRN3, PLAT, SST, H2AX,
MSLN, PSD3, ID1, PIR, DCHS1, UBR7, IL1R1, MEIS2, NPY, KCNE4, ZFP36L2, NECTIN3, TMEM100, CALML4, ALDH1A2, CLGN, OIP5, SERPINB9, BEX1, LCN2, DZIP1, SLC26A3, SLC16A1, ENPP2, GRIA2,
TAF9B, GAP43, SCG5, FKBP11, TUBA1A, ELP5, FABP6, FRZB, PRKCA, DEFA6, TBC1D31, PCOLCE, NR3C2, HAT1, MUC16, PCK1, SCN3A, MEN1, COL14A1, HAS2, TMEFF1, CDKN3, PSAT1, ABCG2, HADHA,
CD99, EIF4E, CHODL, TERF1, CSGALNACT1, STT3A, NLGN4X, DOK5, TADA2A, THYN1, REG1B, GPM6B, LAMA4, GINS2, L1TD1, IL17RB, CNN3, CLCA1, ADGRL4, ITM2C, NANOG, CDO1, PCSK5, PRUNE2, IL13RA2,
WLS, TDP2, HELLS, MDFIC, FBXO5, MEP1A, ELN, HMGB2, PAMR1, OLFM1, TMEM231, CHEK1, LGR4, GPX4, TCF7, MAB21L2, PSIP1, SEPHS1, NDN, GPR183, CLIC5, NEIL3, PLA2G2A, MMP3, PENK,
IGFBP6, LRP4, MCM5, SOX11, NEFH, ADH1C, PLP1, ADAT1, CDK1, CEACAM5, APOB, LBR, HMMR, YEATS4, DPYSL2, CHRDL1, INSIG1, BIRC5, KIF15, SOX17, B3GNT1, FGF2, OLFML3, PAQR3, EPHX2,
PAK1IP1, EFCAB11, TOX, NAE1, DDAH2, ALDH5A1, ANP32E, SDC2, PRDX2, S1PR1, SELENBP1, MANSC1, B4GALT6, IDH2, ITGA4, FA2H, LIN28A, PTCH1, HMGN2, BHLHE41, GTSE1, DSCC1, ABCC3, ISL1

Set: GRK2
Link: https://ncbi.nlm.nih.gov/gene/156
